FIBRONECTIN
Mus musculus, PTMsigDB

Category: sites that change under a treatment, curated by PhosphoSitePlus

Proteins with sites that go up (2):
- Mapk1 (mitogen-activated protein kinase 1): T183 up; Y185 up; PMID 9566877, 12167697
- Ptk2 (PTK2 protein tyrosine kinase 2): Y438 up; PMID 8816475, 11821402; Y576 up; Y577 up; Y925 up; PMID 10672902, 8816475, 19776009, 11279163, 9148935, 9566877
